Set: Rosiglitazone_COLO 205
Species: Homo sapiens
Database: Harmonizome dataset Tahoe Therapeutics Tahoe 100M Perturbation Atlas
Description: Rosiglitazone perturbation in COLO 205 cell line (Tahoe Therapeutics)
Set type: drug perturbation
Association: gene-drug perturbation associations by differential expression of gene following drug perturbation
Measurement: gene expression by RNA-seq

Increased expression (100):
PLIN2, HSP90B1, HSPA5, SQSTM1, MBNL2, ZMYND8, ERRFI1, RPS6, PTMA, GBE1, DENND4C, CSTB, PDIA3, RNF149, FNDC3B, PTGR1, EGLN3, P4HA1, EIF1, FTH1, SPATA13, ENO1, RPL23, GOLGA4, ABCC3,
CANX, B2M, HSP90AB1, ANXA1, PDK3, HMGCS2, RPL12, S100P, ATP1B1, STYXL2, ATP2B4, HECTD1, MXI1, TOP2A, MT2A, ESRP1, FAM13A, ARL6IP1, NEDD9, PCK1, SAMD4A, B3GNT5, HSPD1, CALR, RLF,
PDIA6, RPS8, HSP90AA1, ACBD3, RPLP1, OGA, MCTP2, LDHA, GOLGA2, WDR45B, RRBP1, RPL11, NAP1L1, TTC3, FTL, RAB1A, SCD, SEC24D, SSH2, GNAS, SLC44A1, DDIT4, MYH9, RALGPS2, BNIP3L,
HILPDA, NPM1, RPL37A, PRRC2C, COPB1, PIK3C2A, ACSL5, PNISR, YWHAE, TSC22D1, RPL21, NUCB2, EIF3A, ADM, HNRNPA1, MYZAP, PGK1, PLOD2, MORF4L2, SPDYA, LCORL, RACK1, RPL26, CENPF, SRRM1

Decreased expression (100):
- NCKAP5 (NCK associated protein 5)
- EPSTI1 (epithelial stromal interaction 1)
- C6orf132 (chromosome 6 open reading frame 132)
- LMO7 (LIM domain 7)
- MACC1 (MET transcriptional regulator MACC1)
- LRCH1 (leucine rich repeats and calponin homology domain containing 1)
- CHST11 (carbohydrate sulfotransferase 11)
- SPTBN1 (spectrin beta, non-erythrocytic 1)
- LCN2 (lipocalin 2)
- ATP11A (ATPase phospholipid transporting 11A)
- MYO1E (myosin IE)
- STS (steroid sulfatase)
- VCL (vinculin)
- MX2 (MX dynamin like GTPase 2)
- RABGAP1L (RAB GTPase activating protein 1 like)
- RNF213 (ring finger protein 213)
- BTBD9 (BTB domain containing 9)
- TMC5 (transmembrane channel like 5)
- STAT1 (signal transducer and activator of transcription 1)
- TJP1 (tight junction protein 1)
- SLC12A2 (solute carrier family 12 member 2)
- N4BP2L2 (NEDD4 binding protein 2 like 2)
- MX1 (MX dynamin like GTPase 1)
- TRERF1 (transcriptional regulating factor 1)
- GCLC (glutamate-cysteine ligase catalytic subunit)
- RIGI (RNA sensor RIG-I)
- VMP1 (vacuole membrane protein 1)
- EGR1 (early growth response 1)
- MAP7 (microtubule associated protein 7)
- PERP (p53 apoptosis effector related to PMP22)
- LPP (LIM domain containing preferred translocation partner in lipoma)
- SP100 (SP100 nuclear body protein)
- PLSCR1 (phospholipid scramblase 1)
- PRKCA (protein kinase C alpha)
- STK24 (serine/threonine kinase 24)
- ERBIN (erbb2 interacting protein)
- BCL2L1 (BCL2 like 1)
- SYNE2 (spectrin repeat containing nuclear envelope protein 2)
- YWHAZ (tyrosine 3-monooxygenase/tryptophan 5-monooxygenase activation protein zeta)
- EFNB2 (ephrin B2)
- ANXA2 (annexin A2)
- BICRAL (BICRA like chromatin remodeling complex associated protein)
- RAB7A (RAB7A, member RAS oncogene family)
- TSHZ2 (teashirt zinc finger homeobox 2)
- PHF3 (PHD finger protein 3)
- STAT3 (signal transducer and activator of transcription 3)
- ETV6 (ETS variant transcription factor 6)
- FMN1 (formin 1)
- DSCAM (DS cell adhesion molecule)
- MEIS2 (Meis homeobox 2)
- SMAD3 (SMAD family member 3)
- PLCB1 (phospholipase C beta 1)
- HCN1 (hyperpolarization activated cyclic nucleotide gated potassium channel 1)
- EXT1 (exostosin glycosyltransferase 1)
- AREG (amphiregulin)
- SIPA1L2 (signal induced proliferation associated 1 like 2)
- PAN3 (poly(A) specific ribonuclease subunit PAN3)
- KIAA1217 (KIAA1217)
- MAP3K5 (mitogen-activated protein kinase kinase kinase 5)
- RNF43 (ring finger protein 43)
- NAALADL2 (N-acetylated alpha-linked acidic dipeptidase like 2)
- ADAM10 (ADAM metallopeptidase domain 10)
- FOXP1 (forkhead box P1)
- ANKRD10 (ankyrin repeat domain 10)
- TRIO (trio Rho guanine nucleotide exchange factor)
- SERINC5 (serine incorporator 5)
- DST (dystonin)
- MACF1 (microtubule actin crosslinking factor 1)
- TRIM2 (tripartite motif containing 2)
- CATSPERB (catsper channel auxiliary subunit beta)
- EIF2AK2 (eukaryotic translation initiation factor 2 alpha kinase 2)
- PTBP3 (polypyrimidine tract binding protein 3)
- CTNND1 (catenin delta 1)
- ACTG1 (actin gamma 1)
- AGAP1 (ArfGAP with GTPase domain, ankyrin repeat and PH domain 1)
- SAMD12 (sterile alpha motif domain containing 12)
- MAP2K6 (mitogen-activated protein kinase kinase 6)
- HS2ST1 (heparan sulfate 2-O-sulfotransferase 1)
- FHIT (fragile histidine triad diadenosine triphosphatase)
- NKD1 (NKD inhibitor of Wnt signaling pathway 1)
- ZBTB20 (zinc finger and BTB domain containing 20)
- IFIT3 (interferon induced protein with tetratricopeptide repeats 3)
- ZSWIM6 (zinc finger SWIM-type containing 6)
- MCU (mitochondrial calcium uniporter)
- DGKH (diacylglycerol kinase eta)
- FAT1 (FAT atypical cadherin 1)
- RALGAPA2 (Ral GTPase activating protein catalytic subunit alpha 2)
- LYZ (lysozyme)
- DNAJC15 (DnaJ heat shock protein family (Hsp40) member C15)
- HDAC4 (histone deacetylase 4)
- MSI2 (musashi RNA binding protein 2)
- ELOF1 (elongation factor 1)
- EPS8 (EGFR pathway substrate 8, signaling adaptor)
- MAP3K20 (mitogen-activated protein kinase kinase kinase 20)
- NFAT5 (nuclear factor of activated T cells 5)
- AKAP13 (A-kinase anchoring protein 13)
- MYO10 (myosin X)
- SHB (SH2 domain containing adaptor protein B)
- SMYD3 (SET and MYND domain containing 3)
- NCEH1 (neutral cholesterol ester hydrolase 1)
